Organism: Homo sapiens
Source: Enrichr library LINCS L1000 Chem Pert
Set type: genes differentially expressed after treatment with a drug or compound
Resource: https://clue.io/

Up-regulated or higher (67):
PTK2B DENND3 UBE2C REG1CP EDEM3 NPR2 GTF2I CDC45 ANP32A EN1 ARHGAP33 MELK CCL25 AICDA CASP1 EPOR GRB10 TWF2 CDC25B AK2 PWP1 C3orf52 IGHM ZNF839 DTNB
HS3ST1 ZZEF1 ADGRB1 ARHGAP35 FN1 ARL4D APOE EDA PNKP SESN1 BAHD1 HTR3A ERG ENTREP3 HSPH1 KPLCE ZZZ3 IGFBP1 AP1S1 DBI APRT CYP2W1 ZBTB3 TRIM13 ERG28
ARID1A WDTC1 ADH5 GREM1 C5 GRIK1 PLSCR3 ENOX2 ZNF93 SRSF11 AOX1 CASP10 DNAJC24 CERS4 DAP GPR107 ACTL6B

Down-regulated or lower (53):
- ARHGAP25 (Rho GTPase activating protein 25)
- RAB4A (RAB4A, member RAS oncogene family)
- PUM2 (pumilio RNA binding family member 2)
- CADM4 (cell adhesion molecule 4)
- CAD (carbamoyl-phosphate synthetase 2, aspartate transcarbamylase, and dihydroorotase)
- CENPS (centromere protein S)
- TDP2 (tyrosyl-DNA phosphodiesterase 2)
- DTX2 (deltex E3 ubiquitin ligase 2)
- ZNF862 (zinc finger protein 862)
- FERMT2 (FERM domain containing kindlin 2)
- CDC16 (cell division cycle 16)
- CAPN10 (calpain 10)
- OXCT1 (3-oxoacid CoA-transferase 1)
- BLTP1 (bridge-like lipid transfer protein family member 1)
- NRG1 (neuregulin 1)
- BICD2 (BICD cargo adaptor 2)
- AKR1A1 (aldo-keto reductase family 1 member A1)
- ASAH1 (N-acylsphingosine amidohydrolase 1)
- HNRNPH2 (heterogeneous nuclear ribonucleoprotein H2)
- CALM3 (calmodulin 3)
- LPCAT4 (lysophosphatidylcholine acyltransferase 4)
- KIAA0753 (KIAA0753)
- ADK (adenosine kinase)
- ATP6V1D (ATPase H+ transporting V1 subunit D)
- AKIRIN2-AS1
- BRF2 (BRF2 general transcription factor IIIB subunit)
- TPI1 (triosephosphate isomerase 1)
- MAP2K2 (mitogen-activated protein kinase kinase 2)
- BOP1 (BOP1 ribosomal biogenesis factor)
- CDKN2D (cyclin dependent kinase inhibitor 2D)
- CROCCP3 (CROCC pseudogene 3)
- SH3BP5 (SH3 domain binding protein 5)
- IFNA2 (interferon alpha 2)
- GALE (UDP-galactose-4-epimerase)
- HNRNPH3 (heterogeneous nuclear ribonucleoprotein H3)
- CNOT7 (CCR4-NOT transcription complex subunit 7)
- CYP2D6 (cytochrome P450 family 2 subfamily D member 6 (gene/pseudogene))
- ITSN1 (intersectin 1)
- KAZN (kazrin, periplakin interacting protein)
- ADAM5 (ADAM metallopeptidase domain 5 (pseudogene))
- GABRG2 (gamma-aminobutyric acid type A receptor subunit gamma2)
- ASF1A (anti-silencing function 1A histone chaperone)
- OXSM (3-oxoacyl-ACP synthase, mitochondrial)
- CERS2 (ceramide synthase 2)
- ARID4B (AT-rich interaction domain 4B)
- ASAP2 (ArfGAP with SH3 domain, ankyrin repeat and PH domain 2)
- ADRA1A (adrenoceptor alpha 1A)
- GFI1B (growth factor independent 1B transcriptional repressor)
- DDX54 (DEAD-box helicase 54)
- CLIP4 (CAP-Gly domain containing linker protein family member 4)
- NUP133 (nucleoporin 133)
- CES3 (carboxylesterase 3)
- H2BC8 (H2B clustered histone 8)

Gene set: CPC013 PC3 24H-BRD-U82589721-10.0
